GSE126463_1_v_2_pomalidomide_human
Homo sapiens, Harmonizome dataset RummaGEO Drug Perturbation Signatures

pom 72h 1 disease multiple myeloma /variation wild type um pomalidomide 72 hours mm.1s human cell line peripheral blood vs arid2 kd disease multiple myeloma /variation knockdown non treated mm.1s human cell line peripheral blood (RummaGEO, )

Study: GSE126463
Link: https://rummageo.com/term-search?q=GSE126463
Set type: drug perturbation
Association: gene-drug perturbation associations by differential expression of gene following drug perturbation
Measurement: gene expression by RNA-seq

Increased expression (800):
MAN1C1, NDUFB7, ASL, SYPL1, DAPK1, FAAH2, MAPRE1, MTFR1L, RPS17, BCAR1, PSMB5, ATOX1, DTYMK, IFI27L1, SUV39H1, TMPO, HADH, FANCD2, CKS1B, AURKAIP1, DRAP1, TRIAP1, ATP5F1A, KIF22, DGAT2,
ITM2A, WDR17, PABPC1, EZH2, NPTN, ATRNL1, SCGB1D1, CNIH1, LIMS1, BIRC5, CIP2A, QSER1, ASF1B, WDR62, ASPM, ZNF280B, COL24A1, MTFP1, MERTK, ANP32A, BRIP1, UQCR11, TANC2, RPS4X, RPL23A,
CENPP, NDUFA2, SYCP3, TIMCC, COBLL1, RFC3, TRIO, PSMD8, CHEK2, CTSL, CYP26A1, PMAIP1, XRCC2, TIMELESS, DLGAP5, IL23A, CBLN2, KIF20A, GNPDA2, CLSPN, CLU, RRM1, FHL2, SOCS4, IKBKB,
SRGN, COXFA4, FKBP1A, HAUS5, TCOF1, MRPL1, MTCH2, PRPS1L1, SLC38A5, GTF3C6, RPLP0, CDC45, TM7SF3, GPRIN1, PARD3B, APIP, ATIC, RPL28, FBXL19, HOMER1, NDUFB9, ZNF512B, MAST2, ASTN2, FEZF1,
ACYP1, PKHD1L1, DHFR, ESYT2, PSMB4, CKAP2L, NLRP11, KIF11, CCNF, DDTL, PAF1, TONSL, POLH, LRSAM1, APOO, ZNF367, ICAM3, PRRG2, MCM8, IL4R, MELTF, GUSB, CYTIP, NPC2, TEDC2,
ARHGAP32, STK38L, BMAL2, CHAC1, EIF4G3, TUBA1C, PIK3AP1, NCAPD3, TMPRSS15, NONO, TTK, APOBEC3C, KNTC1, VPS72, ACO2, MMADHC, DDAH1, COQ2, RPS12, LSM2, CENPU, E2F2, LSM4, ENTPD5, CDCA3,
GBP1, ECSIT, ARHGAP15, IKBIP, CDK6, SNRPD2, DAPP1, POMP, NCAPG, FAM241B, MTHFD1, GRK6, PDSS1, RPS25, RPA3, MTHFD1L, OXCT1, SPARC, ECHDC1, TFDP1, LAMP3, TRIM65, SLC20A1, KANK2, ACAA2,
PGM1, CDCA4, PIDD1, ENDOG, BTG2, RPL39L, NDUFC1, CENPF, PTGES2, NUSAP1, DOCK3, L2HGDH, TPX2, ATP5F1B, KCTD1, ATP5MC3, GRIK4, BAX, S100A11, KLRC1, ATP13A3, KIF23, NCAPH, CARNMT1, TMEM39B,
SNPH, SEC14L2, EPOR, ASAP2, COX17, STMN1, NAA38, HMGB2, B4GALNT1, SIRPA, RPL12, AURKB, POLD3, CENPN, NPM3, PHPT1, COPS7B, UHRF1, FEN1, CCNB1, NDUFA8, COX7C, FGD4, NABP2, SGSM2,
LOC102724023, PARD6A, FDPS, PCNA, ANKRD52, SGK1, APOL1, TEDC1, CNOT9, UQCRB, CENPI, COX6C, DTL, HS6ST1, SHMT1, MTUS1, SKA1, MRPS24, EEF1G, CHLSN, LAMC1, C3orf70, CCDC34, SLC27A2, COX5B,
PLK1, ATP5MG, SELL, CEP152, PKMYT1, PSMC4, HNRNPM, RBBP8, NFKB2, INPP1, RPL26, FAM169A, RASSF8, PAQR4, VCAN, TBC1D9B, BTN2A2, DENND2B, MSH2, PLAC8, SIDT2, BUB1B, TSPAN1, DIAPH3, HMGA1,
MANEAL, BTBD3, AK4, SEL1L, GJD3, UQCRH, ERGIC2, CYRIB, PRMT1, MYB, PIK3IP1, SLC16A9, SLTM, LDLR, RECQL4, PLCXD1, DUSP7, RFC2, CAV1, PELP1, HMGN1, POGLUT2, PLEKHA8, RPSA, TOX4,
MPDU1, CIAO2A, LRFN3, NFS1, XPC, IQGAP3, PHF21A, PLEKHB2, MEI1, PARK7, UNG, FANCL, LYPLA1, FOXP1, MCM3, TRIM69, MAST4, ALDH5A1, PDE4D, DOCK10, TAF15, PBK, C21orf58, FUT9, RPS7,
RPS8, EXTL3, MCCC2, CASP8, GGCT, LPXN, GCNT2, RPS15A, RAB29, DENND1C, CDK5RAP2, KGD4, PABPC1L, CYB5R4, B4GALT3, NCAPG2, SLC25A5, SFXN4, SH3GL1, FAM111B, MRPL11, ALYREF, LDHD, FIRRM, GINS1,
MYBL2, ARV1, CDK1, FOXJ2, AEN, CHAF1B, DKK1, PPARGC1A, NASP, SYNE1, YBX1, NEMP1, ASRGL1, HMGB3, MAPK13, AMZ2, MACROD2, NDUFB4, MAPK6, ENOSF1, SHMT2, AGPAT3, TUBA1B, WDHD1, CAV2,
PRDM1, DNMT1, ANKRD50, KIFC1, ATP6V0A1, NLRP5, PMVK, NDUFA12, NUP160, CDKN3, ZNF672, ANKRA2, STAT4, NCAPH2, SLC49A4, GDNF, ARPC1A, GEN1, UQCRC1, EIF3K, HIF1AN, TRIB1, SLC25A4, ITGA6, NME8,
RPL27A, PPP1R11, SPAG5, NDUFS2, NFE2L1, PSMD2, BRSK1, B4GALT2, ANKRD9, BMP6, TEX30, COX7A2, FIGNL1, UCHL3, CLDND1, CDC20, NXT2, HMBS, SOD2, CCDC150, SLC35F5, CSGALNACT1, HSPA4L, MCM4, TRIP13,
FCHSD1, DPYSL2, RPS13, PHF19, GREB1, ADRB2, RPL8, NDE1, NSUN5, BCAT2, STYX, ARHGDIB, NDST1, TGIF2, BOLA2B, TTC7B, CISD1, RPL36, SCOC, SLC9B2, PCDHA4, ESRRA, TMEM250, DVL2, TOMM22,
SLC7A5, UBE2S, STK32C, CUL1, CNTROB, TRMT112, MCM10, MDM2, PSAT1, ADCY1, TMEM106C, FIBP, RPS14, RPL15, XBP1, PHLDA3, KIF14, OAT, IL2RG, LYPLA2, NEURL1, LAX1, ATAD2, DHCR24, UBE2T,
NEDD4L, SNX12, IL15RA, PRDX4, FRRS1, JAKMIP2, CKLF, RPL17-C18orf32, IER5, MCM6, MSANTD3, CENPM, COX6A1, NDC80, MRPS7, HSDL1, OSBPL1A, PPIF, TK2, TP53I13, TK1, KIAA1549L, PCLAF, AMMECR1, NDUFAF6,
CSE1L, CDC25A, CKS2, PSMD7, PTPMT1, LIMK1, DECR1, GOLT1A, KIF18B, APOBEC3H, EEF1B2, RPL30, WEE1, GOT2, GIMAP2, AMPD1, NUTF2, PSMD3, YBX3, TMEM52, MPC2, VDAC3, RDX, NDUFA6, CARMIL1,
TTF2, PRPS2, ATP5MC1, TTLL4, ACTG1, WDR5, KIF4A, NECTIN1, VTA1, RPL35, IPO5, FANCI, RRM2, ITGB8, KIAA1217, CDC6, CDT1, CNTRL, NDUFS5, GPR174, RFC4, TIPIN, GTF2A1, UQCRQ, KIF2C,
UBAC1, KLHL5, ASCC3, SESN2, TP53BP1, SOAT1, DPF3, DCBLD1, SAPCD2, RAD23A, GAMT, INAVA, ANLN, ZDHHC4, NDUFS7, NRN1, EFEMP1, POTEF, SPAG1, GALNT3, CDK4, ACOT7, TEC, MAGEA1, RPS2,
RAB27A, MED20, DHRS11, RINL, DONSON, BTN3A1, BUB1, RND3, CENPK, SAE1, SCCPDH, E2F1, EI24, PDE6D, PHKA1, RELB, RHOBTB3, BLM, CD70, TXK, CCND2, HS1BP3, MACC1, SLC2A3, HCN3,
SRI, SLC25A45, EDA2R, RNASE3, CDC14A, CADM1, NAMPT, FDXR, CD48, RPS19, ZNF260, KLHL4, DDB2, ITGB3BP, RPL38, WDR76, CCDC144A, RPS24, MDFIC, MKI67, YOD1, HSDL2, NPNT, ERCC1, FBL,
GRAMD2B, CD80, RPS27L, FANCG, PSMA7, HNRNPL, LDHA, ATP5PO, ARHGAP11A, ATG4D, RNASEH2A, RNFT1, ESPL1, ARID5B, FASN, UQCR10, PLK3, MCRIP1, RAB30, MRPL12, TMEM201, FOXM1, SPEF2, SMARCA2, BRCA1,
EXO1, HNRNPA1, SNRPB, PEMT, ORC6, NUDT1, PACSIN3, HACD3, ITPKB, PEX2, DUT, GRHPR, EPN2, PDLIM3, SIDT1, CDIN1, C12orf75, SDHC, ATAD5, RAB33B, DYNC2I2, MRPS5, ITGA8, CCNA2, HJURP,
PRC1, MCM7, IFIH1, GSDMC, HELLS, KCNA2, RPLP1, HSPA9, LAPTM4A, LRRC28, SDHAF3, XPNPEP1, CHCHD2, SSBP4, MSH6, RGS1, SHROOM4, SELENON, PDPK1, GTSE1, FAM167A, COX7B, DMAC2, NCAPD2, CENPW,
ZWILCH, POU2AF1, TNFRSF10B, GINS2, CDPF1, PHYH, TYMS, PSMB1, NSF, THOP1, GADD45A, NETO2, SESN1, ANKRD29, KCNA3, DEPDC1B, SLC25A21, WIPF1, POLD1, FANCE, HAT1, BRI3BP, FAU, SHCBP1, LMNB1,
RFX5, RPS18, SHISA5, TNFSF9, RACGAP1, H2AZ1, VIM, KPNA2, MAGI2, ESCO2, GPR160, CHEK1, TLE5, COQ9, MDH1, MCM5, ETS1, SEPTIN10, MRPL32, FAR2, TOPBP1, WSCD1, TSPAN7, TBC1D1, CENPX,
TACC3, POLE, TRPM8, PHGDH, KLHL27, SOWAHC, CALM3, RAD51AP1, RTCB, CDCA5, FLRT3, FKBP11, SLC39A3, CENPE, POLR3G, COX8A, ZWINT, TOP2A, NDUFB5, ALDOC, SAMD9L, N4BP2L1, SLC27A4, IRF4, POLA2,
OAF, HINT3, P2RX5, RNF19B, ATP5MF, E2F8, ANKRD37, PTPRF, SLC47A1, TAF9B, NSD2, ACOXL, TUBB, SLAMF7, FANCA, DUSP2, DOK2, SLCO4C1, PFKFB2, RPLP2, BABAM2, CKAP2, HMGN2, CHAF1A, PIK3R3

Decreased expression (1516):
AACS, AAMDC, AASS, ABCA7, ABCC5, ABLIM2, ABR, ABRAXAS2, ABTB1, ABTB2, ACADVL, ACAP1, ACBD3, ACKR4, ACOX1, ACSL1, ACVR1, ACVR2B, ADA2, ADAMTS3, ADAR, ADD1, ADGRE5, ADGRG5, ADGRL2,
AFAP1L2, AFF1, AGAP9, AGBL3, AGTPBP1, AHNAK, AIDA, AIF1, AKAP11, AKAP13, AKAP17A, AKAP8L, ALG2, ALS2CL, AMPD3, AMY2B, ANAPC13, ANAPC5, ANGEL1, ANKH, ANKRD10, ANKRD12, ANKRD13A, ANKZF1, ANTXR1,
ANTXR2, ANXA11, ANXA6, AP3S2, APBA2, APMAP, APOBEC3F, APOBEC3G, APOLD1, APP, ARF3, ARFGAP3, ARFGEF1, ARFGEF2, ARFGEF3, ARHGAP18, ARHGAP22, ARHGAP27, ARHGAP31, ARHGAP35, ARHGAP4, ARHGAP42, ARHGAP45, ARHGAP6, ARHGAP9,
ARHGEF2, ARHGEF3, ARHGEF9, ARID1A, ARID2, ARID3B, ARID5A, ARK2C, ARL15, ARL16, ARL6IP5, ARPC4-TTLL3, ARSI, ASAH2B, ASAP1, ASAP3, ASB2, ASH1L, ASIC1, ASIC5, ASPDH, ASXL2, ATAD1, ATE1, ATF7IP,
ATG16L2, ATG2B, ATG4C, ATMIN, ATOH1, ATP10D, ATP1A4, ATP2B4, ATP6V0E1, ATP6V1C2, ATP8A1, ATP8B2, ATXN7, ATXN7L1, ATXN7L3, ATXN7L3B, AUH, AVIL, AXIN2, AZIN2, B3GNT9, B4GAT1, BACE1, BACH2, BAIAP3,
BARX2, BAZ1A, BBS10, BBX, BCKDHA, BCL11A, BCL2, BCL2L13, BCL3, BCOR, BCR, BECN1, BHLHA15, BIN1, BIN2, BKGD, BLMH, BLNK, BLVRA, BMF, BMP8A, BMP8B, BMPR2, BORCS6, BRD3,
BRD3OS, BRINP2, BROX, BTBD6, BTC, BTG1, BTN1A1, C11orf96, C14orf132, C16orf54, C1orf198, C1orf21, C1S, C2CD2L, C2CD4D, C5AR2, C6orf89, CA14, CABIN1, CACNB1, CACNB3, CADPS, CALCOCO1, CALCRL, CALHM2,
CALHM5, CALM1, CALR, CAMK1D, CAMK2A, CAMKK2, CAPN1, CARD6, CASK, CASP7, CCDC120, CCDC136, CCDC14, CCDC149, CCDC186, CCDC28A, CCDC69, CCDC97, CCN2, CCNG2, CCNL2, CD109, CD151, CD163L1, CD164,
CD276, CD300A, CD300E, CD59, CD63, CD68, CD7, CD9, CD99, CDC37L1, CDC40, CDH17, CDH2, CDK14, CDK18, CDK2AP2, CDK9, CDKN1B, CDKN1C, CDYL2, CEACAM21, CELF2, CEMIP2, CEP170, CEP350,
CERK, CFAP298, CFAP44, CFAP58, CFH, CFLAR, CGGBP1, CGN, CHCHD7, CHD4, CHD6, CHD9, CHIC2, CHMP1B, CHMP5, CHPF2, CHRM3, CHRNA1, CHRNE, CHST11, CHST15, CHST2, CIAO2B, CIB1, CIITA,
CILK1, CIRBP, CITED2, CKMT1A, CLASP2, CLDN10, CLDN7, CLHC1, CLIC5, CLINT1, CLIP2, CLK4, CLN5, CLPTM1L, CLSTN2, CLTC, CLTCL1, CMBL, CNDP2, CNN2, CNOT6, CNTNAP1, CNTNAP2, COA1, COASY,
COL14A1, COL27A1, COLEC11, COLQ, COMMD2, COPG1, COQ10B, COQ4, COQ7, CORO1B, CORO6, CPAMD8, CPEB4, CPNE1, CPNE3, CPZ, CREBZF, CREG1, CRELD2, CRYBA2, CRYBG3, CSAD, CSNK1D, CSRNP1, CTDSP2,
CTDSPL, CTNNA1, CTNS, CTSB, CTSF, CTSO, CTSS, CTSZ, CTTNBP2NL, CX3CR1, CXCL16, CXCR3, CXXC4, CXXC5, CYFIP1, CYFIP2, CYP2U1, CYSLTR1, CYTH3, CYTH4, DAB2, DAGLB, DBNL, DCAF1, DCAF6,
DCBLD2, DCUN1D2, DDB1, DDI2, DDIT4L, DDO, DDR2, DDX17, DDX24, DDX41, DDX42, DDX5, DEDD2, DELE1, DENND10, DENND1B, DENND3, DENND4A, DENND6B, DEPTOR, DERL3, DESI2, DGCR2, DGKD, DHTKD1,
DIPK2A, DIRAS2, DISC1, DLGAP4, DLL4, DMPK, DMTF1, DMWD, DNAAF11, DNAJB1, DNAJB2, DNAJB9, DNAJC14, DNAJC3, DNAJC5, DOCK5, DOK4, DPH1, DPP10, DPY19L3, DSCAM, DSE, DSEL, DTX3L, DUSP4,
DUSP5, DYNC2H1, DYNC2I1, DYNLL1, DYRK1A, DYRK2, DZIP1, EAF1, EDA, EFCAB14, EFNA3, EHBP1L1, EHD3, EHD4, EID1, EIF2AK1, EIF2AK4, EIF4EBP2, EIF4G1, EIF5AL1, ELF4, ELOA, EMB, EMID1, EMP1,
EMP2, ENC1, ENOX2, EPAS1, EPB41, EPB41L1, EPB41L5, EPHA4, EPHB1, EPHX1, EPM2AIP1, ERBB3, ERBIN, ERCC6L2, ERICH1, ERMAP, ERN1, ERP29, ETS2, EVA1B, EXD2, EXOSC5, EXT1, F13A1, F2RL3,
FABP5, FAM117B, FAM120A, FAM120C, FAM13A, FAM168B, FAM171A2, FAM199X, FAM78A, FAM86B1, FBXL12, FBXL3, FBXL4, FBXL7, FBXL8, FBXO21, FBXO3, FBXO32, FBXO41, FBXO7, FBXW2, FCHSD2, FHOD1, FICD, FITM2,
FLOT2, FMN1, FMNL3, FNBP4, FOXJ3, FOXK2, FOXO3, FRAS1, FRMD4B, FURIN, FUT8, FXYD5, FYN, FYRD1, FZD4, FZD6, GAB3, GABBR1, GABRR2, GADD45B, GALNT10, GALNT15, GALNTL6, GAS6, GAS7,
GBP4, GDF11, GFOD1, GGA2, GID4, GIGYF2, GIMAP6, GIPC1, GJB2, GLB1, GLUL, GNA12, GNAI1, GNAS, GNB4, GNB5, GOLGA8S, GOLGB1, GOLM2, GOLPH3L, GORASP1, GORASP2, GPAT3, GPD1L, GPN1,
GPR132, GPRC5D, GPRIN3, GPSM3, GRAP, GRAPL, GRB10, GRHL3, GRIP2, GRN, GSDMB, GSDME, GSTA4, GSTT2B, GTF2I, GTF2IRD2B, GTF3C4, GUCY1A1, GULP1, GVQW3, GZMA, H2AC6, H3-3B, H3C7, HAPSTR1,
HBEGF, HBP1, HDAC4, HDAC7, HDAC9, HEATR3, HEATR6, HEBP2, HECTD3, HECTD4, HELZ, HERC3, HERC6, HERPUD1, HEXIM1, HEY1, HID1, HINFP, HIP1, HIVEP3, HLA-A, HLA-B, HLA-C, HLA-F, HMG20B,
HNRNPD, HNRNPUL1, HOOK2, HPS1, HPS3, HS6ST2, HSD11B1, HSPA1B, HSPA5, HSPB1, HTRA2, HYOU1, ICE1, ICOSLG, ID2, ID3, IDH2, IER2, IFFO2, IFI30, IFI6, IFNAR2, IFNGR1, IFRD1, IGF1R,
IGFBP3, IGIP, IGSF11, IKZF1, IKZF5, IL17RC, IL18R1, IL4I1, IL7, ILDR1, INAFM2, ING5, INKA1, INO80, INO80B, INPP4A, INPP5K, IQGAP2, IQSEC1, IREB2, IRF1, IRF2BP2, IRF2BPL, IST1, ITGA2,
ITGB1, ITGB5, ITM2C, ITPK1, ITSN1, ITSN2, IVD, IWS1, JAG1, JRK, JRKL, JUP, KALRN, KANSL1L, KANSL3, KAT2B, KAT6A, KCNA1, KCNA5, KCND3, KCNH2, KCNMB4, KCNN3, KCNQ3, KCNS3,
KCTD12, KCTD2, KDELR1, KDM1B, KDM3A, KDM4C, KDM5B, KDM7A, KDSR, KHK, KIAA0753, KIAA0930, KIAA1143, KIAA1671, KIF16B, KIF3B, KIFC3, KLC4, KLF13, KLF5, KLF6, KLF8, KLF9, KLHL3, KLHL8,
KMT2C, KMT5B, KPTN, KRABD5, KRCC1, KRT16, KYAT1, LAG3, LAIR1, LAMB3, LANCL2, LAP3, LASP1, LDLRAD4, LDLRAP1, LEFTY2, LENG8, LEPROT, LGALS1, LGALS3BP, LGALS8, LGI2, LGMN, LGR4, LHFPL2,
LIME1, LITAF, LIX1L, LMNA, LMTK2, LMTK3, LOC102724428, LOXL4, LPCAT1, LPCAT4, LPIN1, LPIN2, LPP, LRFN4, LRIG3, LRP10, LRRC1, LRRC27, LRRC47, LRRC59, LRRFIP1, LSP1, LSR, LTBP3, LTBP4,
LUC7L, LUC7L3, LUZP1, LY6E, LY9, LYN, LYST, LZTFL1, LZTS1, LZTS2, MACF1, MACROH2A1, MAF, MAFB, MAFF, MAFG, MAGEH1, MAL2, MAMDC2, MAML2, MAML3, MAN2A1, MAN2C1, MANF, MAP3K19,
MAP3K5, MAP3K7CL, MAP4, MAP7D1, MAPK1, MAPKAPK2, MAPKAPK5, MARCHF5, MARCHF6, MARCHF9, MARF1, MAVS, MBD4, MCL1, MCM9, MDFI, MED10, MED13L, MED28, MEF2A, METAP2, METRNL, METTL23, MEX3B, MEX3C,
MFSD1, MFSD12, MFSD6, MGAM, MGAT5, MGLL, MIA3, MICAL2, MIMS2, MIS12, MKKS, MKNK1, MKRN1, MLC1, MLLT6, MLXIP, MMP11, MMP12, MMP16, MMP9, MON1B, MORC1, MOXD1, MPRIP, MPZL1,
MRFAP1L1, MRI1, MRPL9, MSI2, MTDH, MTLN, MTMR1, MTMR10, MTMR14, MUC1, MUC19, MXD1, MXD4, MXI1, MYBPC2, MYCBP, MYCL, MYCN, MYH2, MYH7B, MYH9, MYL12A, MYLK, MYO18A, MYO1B,
MYO1E, MYO5B, MYO5C, MYO7A, MYOM2, MYOZ1, MZB1, MZF1, NAGPA, NANOS1, NANS, NCAM1, NCOA3, NCOR2, NDEL1, NDRG1, NDRG4, NECAP2, NECTIN2, NEIL2, NELL2, NEO1, NF1, NFAT5, NFIX,
NFKBIZ, NHEJ1, NHERF1, NHLRC2, NHSL2, NIP7, NIPAL1, NIPAL3, NIPSNAP3B, NKAPD1, NLN, NLRP4, NOD2, NOL4L, NOL6, NOP9, NR1D1, NR1D2, NRBP2, NRCAM, NSMF, NT5C1A, NT5C2, NUDT16, NUMB,
NXPE3, OAZ3, OCEL1, OCRL, OGFOD3, OGFRL1, OGT, ORMDL3, OS9, OSBP, OSBPL10, OSBPL2, OSBPL8, OTUB2, OTUD5, OTULINL, P2RX1, P2RX4, P2RY6, P2RY8, P3H1, P4HB, PABIR2, PACS1, PACSIN1,
PAFAH1B1, PAFAH1B2, PAG1, PAIP1, PAIP2B, PALD1, PAQR6, PAQR8, PARP14, PARP4, PARP8, PARP9, PARVB, PARVG, PBX1, PBXIP1, PCBP2, PCDH1, PCDH12, PCDHGC3, PCMTD1, PCNX2, PCYOX1L, PDCD2, PDE4DIP,
PDGFC, PDGFD, PDIA3, PDIA4, PDLIM2, PDLIM5, PEG10, PEPD, PERP, PFKFB3, PGAM4, PGM3, PGPEP1, PHC2, PHC3, PHF20, PHF20L1, PHF23, PHF3, PHKB, PHLDB1, PICALM, PIGG, PIGM, PIK3C3,
PIK3CA, PIK3R4, PIKFYVE, PIM2, PINK1, PIP4K2B, PIP5KL1, PIPOX, PITPNA, PITPNM3, PJA2, PKDCC, PKN2, PKP4, PLA2G4C, PLAC9, PLCD1, PLEC, PLEKHA1, PLEKHF1, PLEKHG3, PLEKHG7, PLEKHH3, PLEKHO2, PLK2,
PLPP3, PLPP6, PLS3, PLXNA1, PLXNA2, PLXNB1, PLXND1, PM20D1, PMEL, PNISR, PNPLA2, PNPLA8, PNRC1, POLR2M, POLR3H, PPARGC1B, PPFIBP1, PPIC, PPM1B, PPM1H, PPM1K, PPP1R12B, PPP1R12C, PPP1R13B, PPP1R13L,
PPP1R18, PPP1R3B, PPP1R3F, PPP1R9A, PPP1R9B, PPP2R2B, PPP2R3A, PPP3R1, PPT2, PPTC7, PRDM5, PRKAG3, PRKAR2A, PRKCQ, PRKD3, PRNP, PROB1, PROC, PROSER1, PRPF38B, PRPF40A, PRR13, PRR5L, PRRC1, PRSS16,
PRXL2B, PSD3, PSD4, PSME3IP1, PSPC1, PSTPIP2, PTCH1, PTGR3, PTMA, PTMS, PTP4A3, PTPN13, PTPN7, PTPRA, PTTG1IP, PVR, PYCARD, PYCR2, PYCR3, PYROXD2, QDPR, QKI, QPCT, QTRT2, RAB11FIP1,
RAB15, RAB17, RAB24, RAB43, RAB7A, RABAC1, RABIF, RAD23B, RAI14, RALB, RALGPS2, RAMAC, RAPGEF5, RARA, RASA3, RASSF3, RASSF4, RASSF6, RB1CC1, RBBP5, RBFOX1, RBFOX2, RBL2, RBM15B, RBM23,
RBM33, RBM38, RBM5, RBM8A, RCAN1, RCBTB1, RCC1, RCOR3, RCSD1, REEP1, RELA, RESF1, RETREG3, REXO4, RGMB, RGS20, RHBDF2, RHOQ, RHPN1, RIMKLB, RIOX2, RIPK1, RLIM, RNASE1, RNF138,
RNF145, RNF168, RNF4, RNF41, RNF44, RNF6, RNFT1-DT, RNPC3, ROGDI, RORA, RPL7L1, RPS6KB1, RRAS, RRAS2, RRBP1, RRN3, RRP1B, RRP8, RSBN1L, RSPH3, RSPH4A, RSPRY1, RSRP1, RTKN, RTN3,
RTN4, RTN4RL2, RUFY1, RUNX2, RWDD2A, RXRA, RXRG, SAMD12, SAMD14, SAMHD1, SARAF, SATB1, SAV1, SAYSD1, SCART1, SCMH1, SCN3A, SCN5A, SCN9A, SCNN1B, SDC2, SDF4, SDHA, SEC14L1, SEC24D,
SEC61B, SECTM1, SELENOP, SEMA5A, SEPSECS, SEPTIN2, SEPTIN9, SERINC3, SERINC5, SERPINH1, SERTAD2, SETBP1, SETD1B, SETD2, SETD6, SETX, SFMBT2, SFTPA2, SGMS1, SGPL1, SGPP2, SGSM3, SGTB, SH2B2, SH2D2A,
SH2D3A, SH2D3C, SH3BP5, SH3PXD2A, SH3RF1, SHFL, SHPK, SHTN1, SIAE, SIN3A, SIN3B, SIPA1L2, SIPA1L3, SIRT1, SIRT7, SKIL, SLC12A9, SLC15A3, SLC16A10, SLC16A2, SLC1A4, SLC25A24, SLC25A25, SLC25A36, SLC25A38,
SLC30A7, SLC33A1, SLC35C1, SLC35E1, SLC38A1, SLC38A2, SLC39A10, SLC43A2, SLC44A5, SLC46A3, SLC48A1, SLC7A8, SLC9A3, SLC9A9, SLCO3A1, SLCO5A1, SLFN11, SLFN5, SLPI, SLU7, SMARCD1, SMG7, SMIM15, SMIM30, SMOC1,
SMOX, SNAP29, SNAPIN, SNCAIP, SNIP1, SNN, SNRNP70, SNRPN, SNTB1, SNX15, SNX20, SNX30, SOCS2, SON, SOX13, SP100, SPINK2, SPSB1, SPTSSA, SRD5A1, SRGAP2, SRP14, SRSF5, SRSF6, SS18,
SSBP2, SSR1, SSR3, ST14, ST3GAL1, ST3GAL5, ST3GAL6, ST6GALNAC4, STAP2, STARD5, STARD8, STARD9, STAT2, STAT3, STAT6, STAU1, STING1, STK10, STK17A, STK35, STOM, STRIP2, STRN3, STT3B, STX5,
STX7, STYXL2, SULF2, SUN1, SUN2, SUPT4H1, SURF4, SVIL, SYNGAP1, SYNPO2L, SYT2, SYTL1, SYTL2, TACC2, TACR1, TAF1, TAF7, TAF8, TAOK3, TARBP1, TARS3, TASOR2, TAX1BP3, TBC1D10C, TBC1D26,
TBC1D4, TBC1D8, TBL1X, TBL1XR1, TBX15, TCAF1, TCAF2, TCF12, TCF7L2, TCN2, TCP11L2, TDRKH, TEAD1, TEF, TENM2, TENM3, TENT2, TEP1, TESK1, TFAP2C, TFE3, TGFA, TGFBR3, TGFBRAP1, THAP2,
THBS3, THEM5, THNSL2, THRAP3, TIMP1, TINF2, TJP1, TKTL1, TLDC2, TLN2, TMBIM6, TMC5, TMC6, TMCC1, TMCC3, TMED2, TMED9, TMEM109, TMEM119, TMEM132A, TMEM132E, TMEM150A, TMEM158, TMEM175, TMEM178B,
TMEM183A, TMEM187, TMEM219, TMEM255A, TMEM255B, TMEM260, TMEM39A, TMEM43, TMEM50B, TMEM63A, TMEM63C, TMEM64, TMEM86A, TMEM9, TMEM92, TMOD2, TMPRSS12, TMPRSS2, TMT1A, TMX1, TNFRSF13B, TNIK, TNIP1, TNS3, TOM1,
TOP1MT, TOR1B, TOX, TP53BP2, TPBG, TPCN1, TPD52L2, TPP2, TPPP, TPRG1L, TPST2, TRADD, TRAF3IP3, TRAF5, TRAF6, TRAK1, TRAM1, TRAPPC6A, TRAT1, TRDN, TREML2, TRERF1, TRIM27, TRIM29, TRIM4,
TRIM44, TRIM52, TRIM62, TRIM8, TRIP12, TRIQK, TRMT5, TSC1, TSC22D1, TSC22D3, TSKU, TSPAN13, TSPAN3, TSPAN31, TSPEAR, TTC17, TTC39C, TTC7A, TTLL3, TUBA4A, TUBG2, TUFT1, TUG1, TVP23B, TXNDC15,
TXNIP, UBA7, UBE2E2, UBE2G2, UBE2J1, UBE2L6, UBE2O, UBE2QL1, UBQLN2, UBR2, UFM1, UGCG, UGDH, UNC119B, UNC13B, UNC93B1, USF3, USP11, USP20, USP33, USP36, USP42, USP53, USP9X, UTP3,
VANGL1, VDR, VILL, VIPR1, VKORC1L1, VMAC, VOPP1, VPREB1, VPS26B, VPS37A, VPS37B, VPS39, VPS4B, VSIR, VSTM4, VTI1A, VWA5A, WAC, WAPL, WASF1, WASHC5, WDFY3, WDR19, WDR26, WDR37,
WDR55, WDR5B, WDR73, WDR82, WLS, WNT10A, WNT5A, WWC2, XPO6, YIPF1, YPEL2, YPEL5, YTHDC1, YTHDF1, YWHAB, YWHAE, ZBED5, ZBED8, ZBTB44, ZBTB7A, ZC3H12B, ZC3H12C, ZC3H7A, ZC3H7B, ZDHHC11B,
ZDHHC23, ZDHHC3, ZDHHC9, ZFAND3, ZFAND6, ZFYVE28, ZG16B, ZHX1, ZKSCAN1, ZKSCAN2, ZKSCAN8, ZMIZ1, ZMPSTE24, ZMYND11, ZNF12, ZNF224, ZNF24, ZNF254, ZNF266, ZNF283, ZNF3, ZNF33A, ZNF33B, ZNF395, ZNF41,
ZNF420, ZNF467, ZNF480, ZNF521, ZNF594, ZNF605, ZNF616, ZNF629, ZNF644, ZNF652, ZNF69, ZNF692, ZNF740, ZNF75D, ZNF765, ZNF790
